Organism: Homo sapiens
Source: Harmonizome dataset CM4AI KOLF21J CRISPRi Gene Perturbation Atlas
Set type: gene perturbation
Association: gene-gene perturbation associations by differential expression of gene A following perturbation of gene B
Measurement: gene expression by RNA-seq

Increased expression (218):
KRTAP3-1, PRODH2, MILR1, OR2B2, NCF1, CCNB3, RASSF10, BLK, PACS1, TMEM100, PLIN1, OR52A5, KNG1, TAS2R7, PLVAP, GPR75, ZACN, NAPSA, GOT1L1, SLC6A2, ROBO4, DUXB, GJB4, FFAR4, PAX4,
PMCH, LONRF3, MISP, SETSIP, ATOH7, TAS2R10, PRDM16, CPLX4, THEMIS, PMEL, SMIM5, MFAP5, PBOV1, GPR20, SLC9C2, OTUD6A, BIRC3, PTGER1, HNF1A, LCN12, NMUR2, SPMAP2L, ELOVL3, OR2T8, FMOD,
TSPAN1, OR52E5, GATA1, NDP, ABCB11, ASIC3, RUSF1, GPRASP3, STRIT1, GREP1, SMIM35, GARIN6, H3-4, H2BC3, DIPK1C, CABCOCO1, DNAAF8, GPR83, PLB1, S100G, UGT2A3, OR7C1, CLEC3A, CCDC17, CCIN,
PCDHA3, IL12RB1, GRXCR1, TBX22, OR51B5, NHLRC4, CDSN, CCR4, EXOC3L4, NPFF, PIWIL1, OR2L2, SH3TC2, MIA, TLR8, SLC22A16, EPX, PYHIN1, IL17REL, CH25H, CLIC3, APLNR, RGSL1, EFCAB3, SYNE3,
SMIM22, P2RX7, NUTM2B, CROCC2, TBC1D21, HSPB9, CMTM5, PAG1, KRT15, CPZ, CDHR5, CPA2, HUS1B, OR5B2, PGR, CCNI2, MYLK2, LMAN1L, GPR149, CPN2, TTC22, ZIM2, EPHA3, IL36R, MAB21L1,
PCDHGA3, TTC16, ANTXRL, PRR35, TAAR6, BSPH1, MARCO, PIK3C2G, ANGPTL3, CAPZB, CHAT, HTR4, VPREB3, LAMP3, KRTAP13-4, PIK3R6, DHRS9, MLC1, GPR17, CFI, OR14A2, C5orf46, HEPACAM, GRAPL, DEFB134,
ANXA8, SNTN, TMEM272, OLIG1, FGF8, NR1D2, TMEM150B, RIC3, NR5A2, GAD1, PABPC1L2B, PRSS3, PCDHB15, TUT1, AGAP3, RBFOX2, ATAD5, GABRA3, RALGAPA1, CBY1, TIAL1, ZBTB39, KRTDAP, ZNF285, VWA3B,
KCNJ9, C20orf204, SERPINB8, RAB3C, POTEI, SAMD7, GBX1, RBM34, DTYMK, GABRG2, B3GALT2, GOLPH3, ZNF550, KLK7, TSC22D2, LIPI, FBLN5, YPEL4, LYST, DNAJB7, SH2D7, ENTPD3, RANBP3L, PLEKHG4, ABHD5,
NEMP2, MPND, LCA5L, POFUT2, RTCB, KRT18, C2CD3, FUT4, ZNF84, ATP10D, CCDC157, TMEM63B, CAMSAP2, CEP89, NRG2, RGS22, RGMA, RNF207

Decreased expression (91):
TTYH2, FAM124A, ZNF682, MARCHF10, INSL6, IQSEC2, OR13A1, ANXA10, MB, ASAH2, SIX3, HEATR9, GPR179, CCL5, DRP2, MPL, TMEM132D, MMP20, CSDC2, PAPOLB, PLPP4, ACKR3, LY6K, BAHCC1, PEAK3,
SPMIP3, ACER1, RPL26, DENND4A, POLR2J2, LCAT, GRAMD1C, METTL5, OSGEPL1, MCEE, NOA1, ERC2, THG1L, CD79B, LIME1, SOX15, PRRC2A, C1QTNF3, UBN2, SP1, MICALL2, QKI, POLR3GL, KCNS3, SUMO3,
RBBP5, ASNS, SYTL3, PARP15, HGS, IMP3, ACSS2, EIF2AK3, MAML2, NUTF2, H4C3, PPP1R9A, RBMS1, ZSWIM7, SEC22B, JAG1, TESMIN, EIF5B, CACNA1G, ARFGAP1, WAPL, NCKAP5L, ZNF700, CRABP1, EVA1B,
PRTN3, EXOC2, ZNF843, GPS2, FXYD2, ENO1, PSMA5, ANGPT2, TMEM183A, FAM241B, ACMSD, TTC39A, NAE1, ZNF74, RCAN1, BSPRY

Set: NAT8L
